Organism: Homo sapiens
Source: Harmonizome dataset Tahoe Therapeutics Tahoe 100M Perturbation Atlas
Set type: drug perturbation
Association: gene-drug perturbation associations by differential expression of gene following drug perturbation
Measurement: gene expression by RNA-seq

Increased expression (100):
- GAPDH (glyceraldehyde-3-phosphate dehydrogenase)
- VIM (vimentin)
- AKAP12 (A-kinase anchoring protein 12)
- RPS6 (ribosomal protein S6)
- RPLP1 (ribosomal protein lateral stalk subunit P1)
- RPL35A (ribosomal protein L35a)
- RPL23 (ribosomal protein L23)
- EIF1 (eukaryotic translation initiation factor 1)
- FAM13A (family with sequence similarity 13 member A)
- RPL19 (ribosomal protein L19)
- B2M (beta-2-microglobulin)
- HSP90AB1 (heat shock protein 90 alpha family class B member 1)
- PLAT (plasminogen activator, tissue type)
- RPS12 (ribosomal protein S12)
- RPL31 (ribosomal protein L31)
- HSP90B1 (heat shock protein 90 beta family member 1)
- MEF2A (myocyte enhancer factor 2A)
- RPS24 (ribosomal protein S24)
- REV3L (REV3 like, DNA directed polymerase zeta catalytic subunit)
- RPS8 (ribosomal protein S8)
- PTMA (prothymosin alpha)
- RPLP0 (ribosomal protein lateral stalk subunit P0)
- FTL (ferritin light chain)
- RPL37A (ribosomal protein L37a)
- GBE1 (1,4-alpha-glucan branching enzyme 1)
- DCAF7 (DDB1 and CUL4 associated factor 7)
- PDE4D (phosphodiesterase 4D)
- TOP2A (DNA topoisomerase II alpha)
- RPS3 (ribosomal protein S3)
- RACK1 (receptor for activated C kinase 1)
- TPT1 (tumor protein, translationally-controlled 1)
- BIRC6 (baculoviral IAP repeat containing 6)
- NUCKS1 (nuclear casein kinase and cyclin dependent kinase substrate 1)
- RPS19 (ribosomal protein S19)
- PCDH9 (protocadherin 9)
- MED13 (mediator complex subunit 13)
- PABPC1 (poly(A) binding protein cytoplasmic 1)
- RPL34 (ribosomal protein L34)
- DST (dystonin)
- NUFIP2 (nuclear FMR1 interacting protein 2)
- SETD5 (SET domain containing 5)
- DTNA (dystrobrevin alpha)
- RPL26 (ribosomal protein L26)
- BPTF (bromodomain PHD finger transcription factor)
- S100A6 (S100 calcium binding protein A6)
- RPS11 (ribosomal protein S11)
- RPL36 (ribosomal protein L36)
- RPL36A (ribosomal protein L36a)
- P4HA1 (prolyl 4-hydroxylase subunit alpha 1)
- RPS5 (ribosomal protein S5)
- STAT3 (signal transducer and activator of transcription 3)
- RPL37 (ribosomal protein L37)
- RSF1 (remodeling and spacing factor 1)
- P4HB (prolyl 4-hydroxylase subunit beta)
- NF1 (neurofibromin 1)
- GPBP1 (GC-rich promoter binding protein 1)
- RPS27 (ribosomal protein S27)
- RPL27 (ribosomal protein L27)
- RPL32 (ribosomal protein L32)
- FNDC3B (fibronectin type III domain containing 3B)
- TOMM20 (translocase of outer mitochondrial membrane 20)
- WDR45B (WD repeat domain 45B)
- NAMPT (nicotinamide phosphoribosyltransferase)
- RPS17 (ribosomal protein S17)
- UBR5 (ubiquitin protein ligase E3 component n-recognin 5)
- MACF1 (microtubule actin crosslinking factor 1)
- SEC31A (SEC31 homolog A, COPII component)
- NME2 (NME/NM23 nucleoside diphosphate kinase 2)
- IFI16 (interferon gamma inducible protein 16)
- RPL12 (ribosomal protein L12)
- CALD1 (caldesmon 1)
- SIK2 (salt inducible kinase 2)
- TPST1 (tyrosylprotein sulfotransferase 1)
- RNF145 (ring finger protein 145)
- ASPH (aspartate beta-hydroxylase)
- IRF2BP2 (interferon regulatory factor 2 binding protein 2)
- ATRX (ATRX chromatin remodeler)
- SLC2A3 (solute carrier family 2 member 3)
- PCBP3 (poly(rC) binding protein 3)
- FAM162A (family with sequence similarity 162 member A)
- ZBTB20 (zinc finger and BTB domain containing 20)
- ARL6IP1 (ARL6 interacting reticulophagy regulator 1)
- LPP (LIM domain containing preferred translocation partner in lipoma)
- NPM1 (nucleophosmin 1)
- RPL11 (ribosomal protein L11)
- SEC23A (SEC23 homolog A, COPII component)
- VMP1 (vacuole membrane protein 1)
- SLC38A2 (solute carrier family 38 member 2)
- UBA52 (ubiquitin A-52 residue ribosomal protein fusion product 1)
- RPL7A (ribosomal protein L7a)
- SLC25A37 (solute carrier family 25 member 37)
- CSDE1 (cold shock domain containing E1)
- HSP90AA1 (heat shock protein 90 alpha family class A member 1)
- SP100 (SP100 nuclear body protein)
- RASSF8 (Ras association domain family member 8)
- RBM39 (RNA binding motif protein 39)
- RPLP2 (ribosomal protein lateral stalk subunit P2)
- PRRC2C (proline rich coiled-coil 2C)
- ANKIB1 (ankyrin repeat and IBR domain containing 1)
- POFUT4 (protein O-fucosyltransferase 4)

Decreased expression (100):
IGF2, LPIN1, CDH10, TRIB2, TRIO, NRG1, MEIS2, TMTC2, FMN1, PDE8A, IARS1, UNC5C, NALF1, HERC1, RHEB, NCOR1, DDX1, EEF2, SF3B3, IGF2R, MAPK10, AKT3, DDX5, BRAF, AP3B1,
LRPPRC, CANX, TNFRSF19, HIBADH, GOLGB1, MATR3, LARP4B, ARHGDIA, FOXK2, ADGRL3, EGFR, MAP3K1, PSME4, KDM3B, GPHN, DUSP10, CHD6, PRKD1, BCAS3, ARL15, BACH2, ZFAND6, RBM26, ARID3A, ILF3,
STX18, USP36, ATXN10, COL1A1, EWSR1, NFKB1, MIDEAS, SRBD1, SRSF1, UBAP2L, EVL, POLR3A, ARFGEF1, DDX3X, PCDH15, TRIP12, RNF213, KAT6A, NOTCH1, PPP4R3B, LMAN1, AFF3, ETS2, PPP3R1, PCCA,
MMP2, KCNT2, ZDHHC17, PFKFB3, PLCB4, ABI2, TNRC6B, DICER1, DHX8, ATOSA, EPG5, HMGA2, EIF4B, FRMD4A, TFRC, NCOR2, KIRREL1, RAPGEF2, FOXO3, USO1, PUM2, DYNC1H1, GOLGA4, RYK, SH3RF1

Gene set: Clopidogrel_CHP-212
Clopidogrel perturbation in CHP-212 cell line (Tahoe Therapeutics)
